# BRD-K03816923_-666_HEPG2_6.0_h_10.0_um

Organism: Homo sapiens
Source: Harmonizome dataset LINCS L1000 CMAP Signatures of Differentially Expressed Genes for Small Molecules
Set type: small molecule perturbation
Association: gene-small molecule associations by differential expression of gene following small molecule perturbation
Measurement: gene expression by L1000 assay

Increased expression (72):
1060P11.3 AREG ATF3 CCN1 CD44 CD55 CD9 CFLAR CHIC2 CHN2 COL10A1 CXCL8 DDIT3 DDX10 DENND1B EFEMP1 EGR1 EGR3 EMP1 EPAS1 F11R F2RL1 FOSB FOSL1 FOXG1
FTH1 GADD45B GEM GREM1 H2BC8 HES1 HSPA1A ID2 IER3 IGFBP5 IGFBP7 IL1R1 JUN JUNB JUND KDM6B KLF10 KLF6 KRT19 LDLR MAFF MAN2A1 MAPKAPK5 MYC NFIL3
NR4A1 NR4A2 PER1 PHLDA2 PLAT PLAU PPP1R15A RGS16 RGS17 RIPK2 SERPINE1 SFRP1 SLC12A2 SLC2A3 SLCO3A1 STC1 THBS2 TMT1A XIST ZBTB16 ZFP36 ZFP36L2

Decreased expression (57):
ACOT9, ALOX5AP, ATP6V1B2, ATP6V1D, C6orf62, CCNE1, CCNF, CD14, CDC25A, CDC42EP4, CENPA, CETN2, CHMP4A, CKB, CLU, CXCL5, CYBB, DDX3Y, EIF1AY, FBXO9, GAS2, GCH1, GIMAP4, GIMAP6, GNG11,
GPX1, HEXIM1, IFI44, IFI44L, LYSET, MARCKS, MARCKSL1, MSH6, MTMR4, NME4, NUP62, PDZK1, PIP4K2B, PLA1A, PLAC8, PNMA1, POLG2, PRKCA, PSMB8, PSMD2, RAD51C, SAMM50, SCML1, SLF2, SRC,
SRSF1, SUB1, TBC1D8, TLR4, TMEM14A, UBE3C, YWHAB
